Organism: Homo sapiens
Source: Enrichr library LINCS L1000 Chem Pert
Set type: genes differentially expressed after treatment with a drug or compound
Resource: https://clue.io/

Up-regulated or higher (139):
- ACAA2 (acetyl-CoA acyltransferase 2)
- ACD (ACD shelterin complex subunit and telomerase recruitment factor)
- ADRA1A (adrenoceptor alpha 1A)
- APMAP (adipocyte plasma membrane associated protein)
- ARHGEF12 (Rho guanine nucleotide exchange factor 12)
- ATF1 (activating transcription factor 1)
- ATP1B1 (ATPase Na+/K+ transporting subunit beta 1)
- BICD2 (BICD cargo adaptor 2)
- BRD3OS (BRD3 opposite strand)
- CAD (carbamoyl-phosphate synthetase 2, aspartate transcarbamylase, and dihydroorotase)
- CDC14B (cell division cycle 14B)
- CEBPZ (CCAAT enhancer binding protein zeta)
- CEP76 (centrosomal protein 76)
- CNOT4 (CCR4-NOT transcription complex subunit 4)
- CPD (carboxypeptidase D)
- CTNNAL1 (catenin alpha like 1)
- CXCR5 (C-X-C motif chemokine receptor 5)
- DGCR6L (DiGeorge syndrome critical region gene 6 like)
- DNMT1 (DNA methyltransferase 1)
- DYNC1LI2 (dynein cytoplasmic 1 light intermediate chain 2)
- ECPAS (Ecm29 proteasome adaptor and scaffold)
- EFCAB11 (EF-hand calcium binding domain 11)
- EHBP1 (EH domain binding protein 1)
- ELOVL6 (ELOVL fatty acid elongase 6)
- ENPP1 (ectonucleotide pyrophosphatase/phosphodiesterase 1)
- EPAS1 (endothelial PAS domain protein 1)
- ETS1 (ETS proto-oncogene 1, transcription factor)
- FAM182B (family with sequence similarity 182 member B)
- FASTKD5 (FASTK mitochondrial RNA regulator 5)
- FOXM1 (forkhead box M1)
- GALR1 (galanin receptor 1)
- GAPDH (glyceraldehyde-3-phosphate dehydrogenase)
- GNAT1 (G protein subunit alpha transducin 1)
- GPATCH8 (G-patch domain containing 8)
- GPD2 (glycerol-3-phosphate dehydrogenase 2)
- HACL2 (2-hydroxyacyl-CoA lyase 2)
- HLA-DRA (major histocompatibility complex, class II, DR alpha)
- HNRNPH3 (heterogeneous nuclear ribonucleoprotein H3)
- HTR5A (5-hydroxytryptamine receptor 5A)
- ID4 (inhibitor of DNA binding 4)
- IGHM (immunoglobulin heavy constant mu)
- IGHMBP2 (immunoglobulin mu DNA binding protein 2)
- IL16 (interleukin 16)
- IL22RA1 (interleukin 22 receptor subunit alpha 1)
- IMPG1 (interphotoreceptor matrix proteoglycan 1)
- IPO7 (importin 7)
- ITGA2B (integrin subunit alpha 2b)
- ITGB1BP1 (integrin subunit beta 1 binding protein 1)
- ITSN1 (intersectin 1)
- KAT7 (lysine acetyltransferase 7)
- KATNA1 (katanin catalytic subunit A1)
- KAZN (kazrin, periplakin interacting protein)
- KCNJ5 (potassium inwardly rectifying channel subfamily J member 5)
- KCNK5 (potassium two pore domain channel subfamily K member 5)
- KCNMA1 (potassium calcium-activated channel subfamily M alpha 1)
- KCNQ2 (potassium voltage-gated channel subfamily Q member 2)
- KDM4A (lysine demethylase 4A)
- KIAA0894
- KRT4 (keratin 4)
- L1CAM (L1 cell adhesion molecule)
- LHX1 (LIM homeobox 1)
- LILRB3 (leukocyte immunoglobulin like receptor B3)
- LIMCH1 (LIM and calponin homology domains 1)
- LMX1B (LIM homeobox transcription factor 1 beta)
- LSM14A (LSM14A mRNA processing body assembly factor)
- MACF1 (microtubule actin crosslinking factor 1)
- MAPRE3 (microtubule associated protein RP/EB family member 3)
- MARS1 (methionyl-tRNA synthetase 1)
- MAT2A (methionine adenosyltransferase 2A)
- MFNG (MFNG O-fucosylpeptide 3-beta-N-acetylglucosaminyltransferase)
- MLEC (malectin)
- MPP3 (MAGUK p55 scaffold protein 3)
- MPZL1 (myelin protein zero like 1)
- NPDC1 (neural proliferation, differentiation and control 1)
- NPEPL1 (aminopeptidase like 1)
- NPHP4 (nephrocystin 4)
- NPHS1 (NPHS1 adhesion molecule, nephrin)
- NPRL3 (NPR3 like, GATOR1 complex subunit)
- NR4A2 (nuclear receptor subfamily 4 group A member 2)
- NTRK2 (neurotrophic receptor tyrosine kinase 2)
- NUDT21 (nudix hydrolase 21)
- OR10J1 (olfactory receptor family 10 subfamily J member 1)
- OSBPL7 (oxysterol binding protein like 7)
- PAH (phenylalanine hydroxylase)
- PCNA (proliferating cell nuclear antigen)
- PGAM1 (phosphoglycerate mutase 1)
- PHC1 (polyhomeotic homolog 1)
- PHKA1 (phosphorylase kinase regulatory subunit alpha 1)
- PIP4K2A (phosphatidylinositol-5-phosphate 4-kinase type 2 alpha)
- PLXNB2 (plexin B2)
- PPID (peptidylprolyl isomerase D)
- PPP1R14B (protein phosphatase 1 regulatory inhibitor subunit 14B)
- PPP2R5E (protein phosphatase 2 regulatory subunit B'epsilon)
- PRPF18 (pre-mRNA processing factor 18)
- PSG3 (pregnancy specific beta-1-glycoprotein 3)
- PTMA (prothymosin alpha)
- PTPN13 (protein tyrosine phosphatase non-receptor type 13)
- PTPN22 (protein tyrosine phosphatase non-receptor type 22)
- RB1 (RB transcriptional corepressor 1)
- RBKS (ribokinase)
- REEP4 (receptor accessory protein 4)
- RFC5 (replication factor C subunit 5)
- RNF167 (ring finger protein 167)
- RPA1 (replication protein A1)
- RREB1 (ras responsive element binding protein 1)
- RTN3 (reticulon 3)
- SNX11 (sorting nexin 11)
- SOS2 (SOS Ras/Rho guanine nucleotide exchange factor 2)
- SPICE1 (spindle and centriole associated protein 1)
- ST8SIA2 (ST8 alpha-N-acetyl-neuraminide alpha-2,8-sialyltransferase 2)
- ST8SIA3 (ST8 alpha-N-acetyl-neuraminide alpha-2,8-sialyltransferase 3)
- SYNRG (synergin gamma)
- TAF4 (TATA-box binding protein associated factor 4)
- TAPBPL (TAP binding protein like)
- TCP10L (t-complex 10 like)
- TGFB2 (transforming growth factor beta 2)
- TGM1 (transglutaminase 1)
- TGM2 (transglutaminase 2)
- TIMP3 (TIMP metallopeptidase inhibitor 3)
- TJAP1 (tight junction associated protein 1)
- TLE4 (TLE family member 4, transcriptional corepressor)
- TM4SF1 (transmembrane 4 L six family member 1)
- TNFRSF9 (TNF receptor superfamily member 9)
- TOX4 (TOX high mobility group box family member 4)
- TRAPPC6A (trafficking protein particle complex subunit 6A)
- TXNRD1 (thioredoxin reductase 1)
- UBR7 (ubiquitin protein ligase E3 component n-recognin 7)
- USP15 (ubiquitin specific peptidase 15)
- WASHC3 (WASH complex subunit 3)
- WSB1 (WD repeat and SOCS box containing 1)
- XRCC4 (X-ray repair cross complementing 4)
- YIPF1 (Yip1 domain family member 1)
- YME1L1 (YME1 like 1 ATPase)
- ZBTB24 (zinc finger and BTB domain containing 24)
- ZCCHC24 (zinc finger CCHC-type containing 24)
- ZFAND5 (zinc finger AN1-type containing 5)
- ZKSCAN4 (zinc finger with KRAB and SCAN domains 4)
- ZNF329 (zinc finger protein 329)
- ZNF493 (zinc finger protein 493)

Down-regulated or lower (55):
- ATPAF2 (ATP synthase mitochondrial F1 complex assembly factor 2)
- ABHD5 (abhydrolase domain containing 5, lysophosphatidic acid acyltransferase)
- ADCY2 (adenylate cyclase 2)
- DOK4 (docking protein 4)
- ACACB (acetyl-CoA carboxylase beta)
- GHITM (growth hormone inducible transmembrane protein)
- APC2 (APC regulator of Wnt signaling pathway 2)
- CRB1 (crumbs cell polarity complex component 1)
- BABAM2 (BRISC and BRCA1 A complex member 2)
- DHRS2 (dehydrogenase/reductase 2)
- PRKAR1B (protein kinase cAMP-dependent type I regulatory subunit beta)
- CREBBP (CREB binding lysine acetyltransferase)
- TMED10 (transmembrane p24 trafficking protein 10)
- SPX (spexin hormone)
- PUM2 (pumilio RNA binding family member 2)
- NTRK2 (neurotrophic receptor tyrosine kinase 2)
- REX1BD (required for excision 1-B domain containing)
- ERG (ETS transcription factor ERG)
- BAHD1 (bromo adjacent homology domain containing 1)
- DEPDC5 (DEP domain containing 5, GATOR1 subcomplex subunit)
- CPS1-IT1 (CPS1 intronic transcript 1)
- AMZ2 (archaelysin family metallopeptidase 2)
- GNAT1 (G protein subunit alpha transducin 1)
- EPB41L2 (erythrocyte membrane protein band 4.1 like 2)
- CIB2 (calcium and integrin binding family member 2)
- BBX (BBX high mobility group box domain containing)
- HCG4 (HLA complex group 4)
- GTF2E2 (general transcription factor IIE subunit 2)
- EHD1 (EH domain containing 1)
- PPP1R17 (protein phosphatase 1 regulatory subunit 17)
- PIK3C2B (phosphatidylinositol-4-phosphate 3-kinase catalytic subunit type 2 beta)
- ATP9B (ATPase phospholipid transporting 9B)
- H2AC11 (H2A clustered histone 11)
- CHD7 (chromodomain helicase DNA binding protein 7)
- ZNF287 (zinc finger protein 287)
- CAP2 (cyclase associated actin cytoskeleton regulatory protein 2)
- SCGB2A2 (secretoglobin family 2A member 2)
- ACYP2 (acylphosphatase 2)
- ESRRA (estrogen related receptor alpha)
- NXT1 (nuclear transport factor 2 like export factor 1)
- C6orf62 (chromosome 6 open reading frame 62)
- ASMTL-AS1 (ASMTL antisense RNA 1)
- CCNF (cyclin F)
- BLOC1S1 (biogenesis of lysosomal organelles complex 1 subunit 1)
- CYP51A1 (cytochrome P450 family 51 subfamily A member 1)
- ATP6V0A2 (ATPase H+ transporting V0 subunit a2)
- FMO2 (flavin containing dimethylaniline monoxygenase 2)
- DNAL4 (dynein axonemal light chain 4)
- COPZ2 (coat protein complex I subunit zeta 2)
- ZNF862 (zinc finger protein 862)
- LYRM1 (LYR motif containing 1)
- CSTF1 (cleavage stimulation factor subunit 1)
- ARHGAP25 (Rho GTPase activating protein 25)
- AURKA (aurora kinase A)
- BLNK (B cell linker)

Gene list: CPC002 HA1E 24H-isoreserpine-10.0
